Gene list: HDAC9
Species: Homo sapiens
Database: Harmonizome dataset LINCS L1000 CMAP CRISPR Knockout Consensus Signatures
Description: histone deacetylase 9. Histones play a critical role in transcriptional regulation, cell cycle progression, and developmental events. Histone acetylation/deacetylation alters chromosome structure and affects transcription factor access to DNA. The protein encoded by this gene has sequence homology to members of the histone deacetylase family. This gene is orthologous to the Xenopus and mouse MITR genes. The MITR protein lacks the histone deacetylase catalytic domain. It represses MEF2 activity through recruitment of multicomponent corepressor complexes that include CtBP and HDACs. This encoded protein may play a role in hematopoiesis. Multiple alternatively spliced transcripts have been described for this gene but the full-length nature of some of them has not been determined. [provided by RefSeq, Jul 2008] (NCBI Entrez Gene Database, 9734)
Link: https://ncbi.nlm.nih.gov/gene/9734
Set type: gene perturbation
Association: gene-gene associations by differential expression of gene A following perturbation of gene B
Measurement: gene expression by L1000 assay

Increased expression (250):
ADO, LCN2, HSPB1, TSPAN8, MAP7, LTF, CXCL8, TM4SF1, CHAC1, TACSTD2, CX3CR1, IFI27, S100P, KRT19, RGCC, SCGB2A1, CSTA, H2AC6, CHGB, S100A8, HSPA1A, SLPI, ANXA3, KLK10, S100A10,
IFIT1, EGR2, G0S2, LAMC2, SCGB1D2, ELANE, LTBP1, DNAJA3, ASS1, FABP7, SAMD9, ANXA1, ZFP36L2, ISG15, IFI44L, CRYAB, RNASET2, NRBF2, SERPINB1, L1CAM, CTSD, BHLHE41, NT5E, S100A9, FXYD3,
CDKN1A, HERC6, GPRC5A, PLAAT3, SNAP25, TNFAIP3, ZMYND8, NRCAM, MT1F, DOK5, ENPP2, DHRS2, CNTN1, HTRA1, QPRT, CD40, DACT1, CHI3L2, KLF10, ALOX5AP, CNOT4, ASNS, DKK1, PRSS21, AOC1,
ACTA2, CXCL3, MYB, TFPI2, GRN, JPT1, SFRP4, NEU1, S100A11, ADD3, SLC2A5, ISG20, CDH3, SOX9, BIK, CTSG, PRTN3, BCL11A, STC2, MX1, MT1G, AUTS2, CCDC6, IFI6, PLSCR1,
SPATS2L, EFEMP1, DEPP1, PLBD1, S100A14, NUDT4, PTHLH, MRPS16, AKAP8, SLC7A11, ERAP2, UBE2L6, EAPP, IGFBP4, SH3YL1, TOX, FERMT1, RUNX1, AZU1, DEFB1, GALNT3, MSMO1, RND3, H2BC5, PMP2,
ZNF160, PLAUR, TNNC1, LAMP3, MAP4K4, KCTD12, TDRD7, MMP7, TARP, CRYBG1, MGLL, DNAJB9, GNAQ, PHLDA1, SLC6A14, ZIC1, FEZ1, IFIH1, UPP1, GPM6B, RAB11FIP1, AK4, TSPAN1, IFI44, TENT5A,
DOCK9, LGALS3, SLC43A3, INA, SORL1, MYBPC1, ALDH3B1, PTPRE, VAMP8, OAS2, YPEL5, SLC1A1, IGFBP6, PLLP, OSBPL9, MEX3C, S100A12, ACTA1, LAMA3, JAK1, FBXW4, ESR1, KLK11, CD59, PDE2A,
SLC25A6, CORO1A, PROM1, CXCL2, LAMB3, ECM1, ANXA2P2, KHDRBS3, SPINT2, INPP4B, MET, OSBPL1A, CHST15, FST, SSBP2, TPM4, ARHGEF3, CLCN4, PBX3, KRT14, CA12, SLC15A2, MT1H, GAP43, PELI2,
ANXA11, SLC16A4, PRG2, GATA6, ITGB4, MT1E, ZNF721, PDE10A, GABRP, LYPD1, GMDS, CSRP2, GUCY2C, PDZK1IP1, AKAP12, FOXC1, ICAM2, KLK6, GSTM3, MYO1C, INHBA, CFI, CXCL1, NDFIP1, NMRK1,
PLAAT4, MNDA, ATP8B1, TGFA, FOSL2, REEP5, WASL, MID1IP1, ARHGEF6, SLC18A1, IFRD1, TNIP1, RTP4, KIF5C, QDPR, IFIT3, NEFH, RSL1D1, CDV3, IRF1, PADI2, RPS26, FABP5, RRAGD, RBM34

Decreased expression (219):
HMGCS1, NTS, ABCC5, EMP1, HOXC6, GRIA2, TRIB2, SELL, RARRES1, HBB, SDC2, MAFB, BCHE, LMO3, STEAP1, PCK1, SFRP1, CLEC7A, SQLE, SERPINF1, SUB1, CNN3, CXCL14, TMEM267, FGFR1,
PCSK1, HOXB2, CHP1, NNMT, CYP1B1, TM6SF1, ADAMDEC1, GSTA4, CPB1, HS2ST1, SNX10, PCP4, DEGS1, COPS7A, CA11, RUBCNL, ALDH1A1, GNAS, SCD5, CHI3L1, GSAP, PON3, NAMPT, FAM13A, CPS1,
GCA, PSIP1, TUBB2A, CD36, IKBKE, GREM1, ASPN, SDHAF3, ADH1B, PPBP, XIC, LDOC1, HOPX, TNC, SERPINB9, RAMP1, CCND2, FBN2, CDC25B, ALOX5, CXCL9, PLIN2, UGT2B15, SPOCK1, ME1,
DDX11, FYB1, SLC38A6, CCR1, GNA11, ARID4A, CCL19, ZNF226, ELOVL5, HPGD, PBX1, FASN, NAV2, GPNMB, SORD, DPT, POSTN, SRC, SRPX2, TENT4A, RAPSN, ALDH3A2, NCF2, NRN1, ADORA2B,
BTK, COLEC12, SELENBP1, BAG2, PLEKHF2, IMPA1, SIRT3, CD86, IDI1, NVL, CSPG5, CYP2B6, TMEM158, SLC29A1, SPTSSA, OLFM1, CSRP3, CDH2, ELOVL2, CGA, LCK, FBXW12, CD69, CLEC4A, CSAD,
C1QTNF3, SLC26A2, DCLK1, COL4A6, SNTB2, MXRA5, TLR1, CYP1A2, CD2, LMNB2, CELSR1, HNRNPH1, TGFBR3, CD9, NT5DC2, NCK1, CHRDL1, BAALC, CYBB, PGC, TLE2, TXNDC9, HMGB1, TSPAN6, LPAR6,
CD52, SELENOF, FGL2, CD48, TMEM14A, RTN1, PCLO, ABLIM1, CCL21, GLUL, EFNA5, LYN, LY96, MCF2L, CRYM, HS3ST1, HNRNPL, MREG, MSR1, CYP2A6, GSTA1, C5AR1, CBX6, UBE2D1, TM7SF2,
E2F5, CEMIP, NPTX1, PRKAR2B, LIG1, MEIS2, EXPH5, SPON1, PTGER3, SYBU, AP1S2, SFTPA2, INPP5A, SEPTIN10, AMACR, FCN1, PPARG, PRKCZ, CEACAM5, IPO5, LGALS2, GLIPR1, JCHAIN, TCEAL9, PAFAH1B1,
SGPP1, TBC1D9, BTBD3, PCGF2, POLE2, MAOA, LOXL1, RGS2, LACTB2, SERPINA1, PNMA2, CHP2, TMEM135, KCNK3, LGMN, APOD, UGT2B17, TLE5, NINL
